Set: LJP009 PC3 24H-dabrafenib-10
Species: Homo sapiens
Database: Enrichr library LINCS L1000 Chem Pert
Set type: genes differentially expressed after treatment with a drug or compound
Resource: https://clue.io/

Up-regulated or higher (59):
- GJA1 (gap junction protein alpha 1)
- GATA3 (GATA binding protein 3)
- NRIP1 (nuclear receptor interacting protein 1)
- STAT3 (signal transducer and activator of transcription 3)
- MAGEA3 (MAGE family member A3)
- IGLV2-23 (immunoglobulin lambda variable 2-23)
- DDX21 (DExD-box helicase 21)
- SFN (stratifin)
- SFTPB (surfactant protein B)
- MSMO1 (methylsterol monooxygenase 1)
- TPD52 (tumor protein D52)
- CEACAM6 (CEA cell adhesion molecule 6)
- SERPINA1 (serpin family A member 1)
- KRT8 (keratin 8)
- PFN2 (profilin 2)
- IGHD (immunoglobulin heavy constant delta)
- RRS1 (regulator of ribosome synthesis 1)
- ACAA1 (acetyl-CoA acyltransferase 1)
- ENO1 (enolase 1)
- KRT20 (keratin 20)
- COCH (cochlin)
- EFS (embryonal Fyn-associated substrate)
- XBP1 (X-box binding protein 1)
- SST (somatostatin)
- DSG2 (desmoglein 2)
- XIST (X inactive specific transcript)
- S100P (S100 calcium binding protein P)
- TDO2 (tryptophan 2,3-dioxygenase)
- GALNT2 (polypeptide N-acetylgalactosaminyltransferase 2)
- TOX3 (TOX high mobility group box family member 3)
- GPX2 (glutathione peroxidase 2)
- SCD (stearoyl-CoA desaturase)
- TSEN2 (tRNA splicing endonuclease subunit 2)
- CHI3L1 (chitinase 3 like 1)
- QPRT (quinolinate phosphoribosyltransferase)
- SPAG4 (sperm associated antigen 4)
- IGKV1-5 (immunoglobulin kappa variable 1-5)
- MAP7 (microtubule associated protein 7)
- DHCR24 (24-dehydrocholesterol reductase)
- TBX2 (T-box transcription factor 2)
- RGS2 (regulator of G protein signaling 2)
- IGHM (immunoglobulin heavy constant mu)
- IGKV4-1 (immunoglobulin kappa variable 4-1)
- IL32 (interleukin 32)
- PPP1R3C (protein phosphatase 1 regulatory subunit 3C)
- IGL (immunoglobulin lambda locus)
- CD200 (CD200 molecule)
- GUSBP3 (GUSB pseudogene 3)
- ATP11B (ATPase phospholipid transporting 11B (putative))
- MMP12 (matrix metallopeptidase 12)
- IGKC (immunoglobulin kappa constant)
- IGLJ3 (immunoglobulin lambda joining 3)
- FZD5 (frizzled class receptor 5)
- DDX17 (DEAD-box helicase 17)
- CXCL13 (C-X-C motif chemokine ligand 13)
- ITGAV (integrin subunit alpha V)
- DSP (desmoplakin)
- KLK6 (kallikrein related peptidase 6)
- SLC2A1 (solute carrier family 2 member 1)

Down-regulated or lower (60):
ADH1B ADRB2 AKAP12 ANXA1 APOLD1 CALD1 CAV1 CAV2 CCN1 CCN3 CD44 CLEC2B COL13A1 CSNK1A1 DPYSL2 ECI2 EMP1 ETV1 FBLN5 FHL1 FSTL1 GABRP GPX3 GULP1 H3-3B
HBB HLA-B HTRA1 LAMB1 MMP1 MTMR11 NAP1L1 NFIB NRN1 NT5E PAN2 PDP1 PEG10 PRAME RNASE4 RTN1 SERPINB2 SFRP1 SNHG32 SPARC SRPX STMN1 TFPI TFPI2 TGFBR2
TIMP3 TMEM255A TUBA1A VAT1 VEGFC VGLL4 VIM VTCN1 WWTR1 ZBTB18
